# BRD-A19500257_geldanamycin_HME1_3_h_0.04_um

Organism: Homo sapiens
Source: Harmonizome dataset LINCS L1000 CMAP Signatures of Differentially Expressed Genes for Small Molecules
Set type: small molecule perturbation
Association: gene-small molecule associations by differential expression of gene following small molecule perturbation
Measurement: gene expression by L1000 assay

Increased expression (33):
- BAG3 (BAG cochaperone 3)
- 1060P11.3
- PPP1R15A (protein phosphatase 1 regulatory subunit 15A)
- SEMA3C (semaphorin 3C)
- SPP1 (secreted phosphoprotein 1)
- HYOU1 (hypoxia up-regulated 1)
- EIF2AK3 (eukaryotic translation initiation factor 2 alpha kinase 3)
- MAGT1 (magnesium transporter 1)
- LIMCH1 (LIM and calponin homology domains 1)
- DDIT3 (DNA damage inducible transcript 3)
- HSPA8 (heat shock protein family A (Hsp70) member 8)
- PIK3R1 (phosphoinositide-3-kinase regulatory subunit 1)
- CTSH (cathepsin H)
- AGL (amylo-alpha-1,6-glucosidase and 4-alpha-glucanotransferase)
- HSPA1A (heat shock protein family A (Hsp70) member 1A)
- IFI6 (interferon alpha inducible protein 6)
- PTN (pleiotrophin)
- H3-3B (H3.3 histone B)
- CADM1 (cell adhesion molecule 1)
- RAD9A (RAD9 checkpoint clamp component A)
- TMEM47 (transmembrane protein 47)
- ZNF652 (zinc finger protein 652)
- HSPA6 (heat shock protein family A (Hsp70) member 6)
- PMP22 (peripheral myelin protein 22)
- TGFBI (transforming growth factor beta induced)
- HSP90B1 (heat shock protein 90 beta family member 1)
- HSPH1 (heat shock protein family H (Hsp110) member 1)
- HSPB1 (heat shock protein family B (small) member 1)
- DNAJB1 (DnaJ heat shock protein family (Hsp40) member B1)
- CDH1 (cadherin 1)
- FOLR1 (folate receptor alpha)
- RNASE1 (ribonuclease A family member 1, pancreatic)
- SCYL3 (SCY1 like pseudokinase 3)

Decreased expression (30):
CHGB, CEACAM1, TIPARP, TSPAN12, RGS2, SNAP25, TFF3, PDK4, TSC22D3, CD40, CA1, SLC4A4, ANGPTL4, APOLD1, CXCL12, TNFRSF21, ALDOB, AREG, PRSS3, TNS1, FABP4, PTGDS, CD8A, PLA2G2A, SATB2,
NCAM1, IER3, CRIP2, PI3, ACTG2
